# KLF6

Organism: Homo sapiens
Source: Harmonizome dataset LINCS L1000 CMAP CRISPR Knockout Consensus Signatures
Set type: gene perturbation
Association: gene-gene associations by differential expression of gene A following perturbation of gene B
Measurement: gene expression by L1000 assay

Kruppel-like factor 6. This gene encodes a member of the Kruppel-like family of transcription factors. The zinc finger protein is a transcriptional activator, and functions as a tumor suppressor. Multiple transcript variants encoding different isoforms have been found for this gene, some of which are implicated in carcinogenesis. [provided by RefSeq, May 2009] (NCBI Entrez Gene Database, 1316)

Increased expression (249):
GNAS, NFATC3, MAGEA3, XIC, NOTCH2NLA, DYNLL1, SMC1A, NEAT1, SYNGR3, NBPF10, SFTPB, MMP1, SMARCC2, EGFL6, HSPA1A, MAGEA12, TENT5A, PNN, TCTA, DOCK9, FN1, APLP2, IGF2BP3, C4BPA, SYCP2,
LOXL1, GNA11, TIMP3, MAGEB2, SFTPA2, TIMP1, PHACTR2, SERPINA1, PSMD4, PILRB, SLBP, DCLK1, STK39, TUFT1, MAGEA4, GOLGA8A, EFR3A, DDAH1, UBA1, CCNA2, MEIS1, HMGN3, CBX1, SCAF4, FGG,
LY6E, SIDT2, FOXD1, CD55, PLXNA1, ADCY1, SETD5, GAPDH, CSAD, PCGF3, MSX1, MAP7, GUSBP3, EGR1, DNMT1, EXPH5, ARHGEF40, TRIO, MAGEA1, GAREM1, COL2A1, TTR, MAGED1, IGF2R, ADGRF5,
NCOR2, PDGFC, DKFZP586I1420, MAEA, BTBD3, C1orf56, FBXW12, STIP1, CUX1, PAN2, NPTN, BEX1, HIC2, KIF5B, SMURF1, CIT, HIP1R, AP3D1, YBX3, SLC25A6, MTCL1, NOTCH2, CMAHP, OTUD3, CTSA,
NADK, TBL1X, PRRC2C, PHIP, KLHDC10, DMXL2, ADRB2, SKIC2, PLXND1, ELAC2, CYP4B1, PFDN2, ISG15, FBLN2, EPS8, FZD2, SLC24A3, ASNS, DICER1, TRRAP, IER5, ANKRD11, LPCAT1, SLC2A6, ZDHHC11,
STK25, TSC2, DYNC1H1, TCERG1, MTMR3, NXN, ZNF160, AKR1C2, TGFBI, SLC20A1, ABHD3, SPAG9, HOXC6, RASA4, NBEA, ZNF512B, DNAJC2, RGS16, EPCAM, MGLL, SCGB2A1, TJP2, PIAS3, RHOBTB3, SPG7,
TXNRD1, STC2, LEF1, ATP1B1, DROSHA, LAMA5, MYC, APOLD1, AGAP1, EML3, NPEPL1, TENT4A, PUDP, ATP2A2, SPOCK1, ENTPD4, USP32P2, PIKFYVE, REV3L, CREBZF, SCGB1A1, SUGP2, SNRNP200, KRT18, EXOC7,
SSX1, STX3, BAZ2A, ADRM1, TMSB15A, SNX1, TUBGCP3, WASL, PLEKHA5, PICALM, HERC2, UBE2Q1, DNM1, ABCA5, ZNF83, HAUS3, SFTPD, IRS2, KPNB1, RRAGA, SCD5, PTPN13, MYO6, ATXN7, IL6,
PI4KA, GABRE, CROCCP2, COL4A1, INPPL1, ZCCHC2, AKAP9, ATP9A, MAOA, SKP2, GADD45A, PHF20L1, PHKA2, SF3B2, MET, CCNL2, COL4A2, TP53BP2, VPS13B, ABHD2, POSTN, FTH1, HELZ, PAXIP1, FIP1L1,
PROM1, PEG10, ADARB1, RABEP2, GSE1, RBM6, NELFA, TNS3, EZR, FARP1, GLS2, HMOX1, GSTA1, RBCK1, RIN2, CCDC88A, SGK1, AKR1C1, TFF3, FGA, PAX5, RBM26, GUSB, LRPAP1

Decreased expression (250):
CXCL12, LCN2, ZDHHC6, RNF167, FABP7, AK4, ID4, RARRES1, MAL, S100P, PADI2, EIF1AY, CTSS, LXN, EIF5A, LTF, PDZK1IP1, EVI2A, ALCAM, PLP1, PDE4B, IFRD2, FCGBP, TSPAN8, NEBL,
SORBS1, SELL, C7, SELENOW, CSGALNACT1, S100A7, IL2RG, TMEM45A, NRN1, SDC1, RPS4Y1, MDFIC, RPP40, LST1, GPM6B, SLAMF7, LSM2, PLN, MSMO1, CXCL5, CALB1, BCL2A1, CLTB, SFRP1, PCSK1N,
LSP1, EAPP, CARHSP1, GYPC, IDH2, PI3, CD48, TCEAL2, CRYAB, IL15, TXNDC9, ABLIM1, LY96, OLFM4, SERPINE2, VWA5A, ANXA1, CD300A, CSTA, GJA1, ADIRF, CD59, TPM4, TMEM38B, TFF1,
MRPL39, MME, RCAN1, SRPX, PLK1, STON1, SRPX2, ZNF274, FXYD5, PLGRKT, CEP15, UGP2, WWTR1, FUT8, KRCC1, NAT1, SLC5A6, B3GNT2, EAF2, STOM, DPEP1, BPHL, CRIPT, GATD3, ID3,
ACOX2, STEAP1, ASH2L, IFITM1, GSTO1, ACP3, PRKD1, DHRS3, CFI, GPX1, CDC42, YPEL5, F3, TGFBR2, JCHAIN, IFITM2, SERPINA3, RNF144A, DNAJB9, SPINT2, ADD3, SELENOT, DYRK4, CD2, ATRAID,
ACAT2, ATP6V1D, GATM, UMOD, NSG1, LAGE3, CASP1, VCAM1, ISG20, TP53I3, HTRA1, BAMBI, ASNSD1, KIF5C, ARID4A, TCEAL1, MMD, DNTT, H2AC6, CREBL2, CEMIP, CEACAM1, ICAM2, POLR2I, PJA2,
FCER1A, ACTG2, MMP12, GPR137B, AOC1, NELL2, SOX10, LAPTM5, PDLIM3, TYRP1, TMEM47, CDH3, FAM162A, AKR1B10, GCA, KDM5D, PITPNC1, FST, SLC4A1, SDHAF1, ARHGAP15, CA2, HSD17B8, LTB, DHRS2,
FERMT1, SLN, ATP10B, BACE2, DIRAS3, PLPBP, ICAM3, PEG3, MAGT1, AKAP12, RNASE6, NUDT4, KRT81, PSME1, KLK10, TARBP1, KRT23, KRT14, FAM171A1, EEF1A2, IL7R, CYBA, HIGD1A, PLA2G2A, COLEC11,
S100B, MAT2B, CRELD2, ETHE1, TUBB2A, PPBP, C1QBP, DERL2, DHCR24, CMPK1, S100A8, AZGP1, GET3, HBD, MRPS11, LPAR6, SEMA3B, PRKACB, STK17A, IL6ST, NPHS2, DCTPP1, CSRP1, CHEK2, AGPAT1,
DYNLT3, EPS8L3, KCNN4, SPOCK2, PPP3CB, SIRT5, GBP2, SKP1, CLIC5, ANKRD13C-DT, CTSD, IDI1, CXCL14, OPTN, SGCB, RPS14P3, DCUN1D4, PMP2, KLK8, SULT1B1, STK10, EIF4EBP1, GEMIN2, MRPS16, PRKCQ

Link: https://ncbi.nlm.nih.gov/gene/1316
